# BRD-A61825514_-666_A375_6.0_h_10.0_um

Organism: Homo sapiens
Source: Harmonizome dataset LINCS L1000 CMAP Signatures of Differentially Expressed Genes for Small Molecules
Set type: small molecule perturbation
Association: gene-small molecule associations by differential expression of gene following small molecule perturbation
Measurement: gene expression by L1000 assay

Increased expression (55):
- BHLHE40 (basic helix-loop-helix family member e40)
- NRN1 (neuritin 1)
- P4HA1 (prolyl 4-hydroxylase subunit alpha 1)
- F3 (coagulation factor III, tissue factor)
- RNASET2 (ribonuclease T2)
- FAM162A (family with sequence similarity 162 member A)
- DDX3Y (DEAD-box helicase 3 Y-linked)
- S100A2 (S100 calcium binding protein A2)
- STC1 (stanniocalcin 1)
- TNFRSF10B (TNF receptor superfamily member 10b)
- S100P (S100 calcium binding protein P)
- ENO1 (enolase 1)
- TLCD3A (TLC domain containing 3A)
- APOD (apolipoprotein D)
- RPS4Y1 (ribosomal protein S4 Y-linked 1)
- PGK1 (phosphoglycerate kinase 1)
- IGFBP3 (insulin like growth factor binding protein 3)
- PGM1 (phosphoglucomutase 1)
- NDRG1 (N-myc downstream regulated 1)
- GOLGA8A (golgin A8 family member A)
- TENT5A (terminal nucleotidyltransferase 5A)
- PFKFB3 (6-phosphofructo-2-kinase/fructose-2,6-biphosphatase 3)
- CFD (complement factor D)
- TNFSF10 (TNF superfamily member 10)
- LAPTM4B (lysosomal protein transmembrane 4 beta)
- LAMB3 (laminin subunit beta 3)
- CTSG (cathepsin G)
- IGFBP2 (insulin like growth factor binding protein 2)
- BNIP3 (BCL2 interacting protein 3)
- BNIP3L (BCL2 interacting protein 3 like)
- RRAGD (Ras related GTP binding D)
- SLC16A3 (solute carrier family 16 member 3)
- RGS2 (regulator of G protein signaling 2)
- CDKN2A (cyclin dependent kinase inhibitor 2A)
- RALGDS (ral guanine nucleotide dissociation stimulator)
- PFKP (phosphofructokinase, platelet)
- ADAM28 (ADAM metallopeptidase domain 28)
- JUN (Jun proto-oncogene, AP-1 transcription factor subunit)
- LGALS8 (galectin 8)
- GPI (glucose-6-phosphate isomerase)
- 1060P11.3
- PMAIP1 (phorbol-12-myristate-13-acetate-induced protein 1)
- VEGFA (vascular endothelial growth factor A)
- ADM (adrenomedullin)
- CHAC1 (ChaC glutathione specific gamma-glutamylcyclotransferase 1)
- G0S2 (G0/G1 switch 2)
- DDIT4 (DNA damage inducible transcript 4)
- FADS1 (fatty acid desaturase 1)
- P4HA2 (prolyl 4-hydroxylase subunit alpha 2)
- DSP (desmoplakin)
- MYC (MYC proto-oncogene, bHLH transcription factor)
- TSPAN8 (tetraspanin 8)
- NFIL3 (nuclear factor, interleukin 3 regulated)
- MB (myoglobin)
- GLRX (glutaredoxin)

Decreased expression (21):
- RNF128 (ring finger protein 128)
- VCAN (versican)
- ISOC1 (isochorismatase domain containing 1)
- CDC25B (cell division cycle 25B)
- CYP1B1 (cytochrome P450 family 1 subfamily B member 1)
- MAN1A1 (mannosidase alpha class 1A member 1)
- MDFIC (MyoD family inhibitor domain containing)
- TIPARP (TCDD inducible poly(ADP-ribose) polymerase)
- CEMIP2 (cell migration inducing hyaluronidase 2)
- CDKN1B (cyclin dependent kinase inhibitor 1B)
- CD200 (CD200 molecule)
- MCUB (mitochondrial calcium uniporter dominant negative subunit beta)
- ROBO1 (roundabout guidance receptor 1)
- RUNX1T1 (RUNX1 partner transcriptional co-repressor 1)
- CPE (carboxypeptidase E)
- POSTN (periostin)
- GREM1 (gremlin 1, DAN family BMP antagonist)
- CEP15 (centrosomal protein 15)
- CXCL12 (C-X-C motif chemokine ligand 12)
- ST6GALNAC5 (ST6 N-acetylgalactosaminide alpha-2,6-sialyltransferase 5)
- BAMBI (BMP and activin membrane bound inhibitor)
